# LJP006 MDAMB231 3H-PD-0325901-0.12

Organism: Homo sapiens
Source: Enrichr library LINCS L1000 Chem Pert
Set type: genes differentially expressed after treatment with a drug or compound
Resource: https://clue.io/

Up-regulated or higher (15):
ABCC5, BAMBI, CEMIP, CPE, DHRS2, HOPX, ID3, IGFBP5, ITM2A, SATB1, SLC1A4, SPOCK2, ST3GAL5, XIST, ZFPM2

Down-regulated or lower (46):
- EPCAM (epithelial cell adhesion molecule)
- HMGA2 (high mobility group AT-hook 2)
- HBEGF (heparin binding EGF like growth factor)
- RPS4Y1 (ribosomal protein S4 Y-linked 1)
- PHLDA2 (pleckstrin homology like domain family A member 2)
- SPRY4 (sprouty RTK signaling antagonist 4)
- DDX3Y (DEAD-box helicase 3 Y-linked)
- MYC (MYC proto-oncogene, bHLH transcription factor)
- TACSTD2 (tumor associated calcium signal transducer 2)
- ADRB2 (adrenoceptor beta 2)
- PARP8 (poly(ADP-ribose) polymerase family member 8)
- SCGB2A2 (secretoglobin family 2A member 2)
- MAFF (MAF bZIP transcription factor F)
- SHTN1 (shootin 1)
- SPRY2 (sprouty RTK signaling antagonist 2)
- MBP (myelin basic protein)
- PHLDA1 (pleckstrin homology like domain family A member 1)
- PLAU (plasminogen activator, urokinase)
- NOTCH2 (notch receptor 2)
- SCGB1D2 (secretoglobin family 1D member 2)
- TENT5A (terminal nucleotidyltransferase 5A)
- PROM1 (prominin 1)
- ENC1 (ectodermal-neural cortex 1)
- CAST (calpastatin)
- FOSL1 (FOS like 1, AP-1 transcription factor subunit)
- CHN1 (chimerin 1)
- SFRP1 (secreted frizzled related protein 1)
- PLAT (plasminogen activator, tissue type)
- SOX9 (SRY-box transcription factor 9)
- STX1A (syntaxin 1A)
- MARCKS (myristoylated alanine rich protein kinase C substrate)
- NKX3-1 (NK3 homeobox 1)
- STC1 (stanniocalcin 1)
- DUSP4 (dual specificity phosphatase 4)
- MAP7 (microtubule associated protein 7)
- CRISP3 (cysteine rich secretory protein 3)
- TMEM47 (transmembrane protein 47)
- CHMP4A (charged multivesicular body protein 4A)
- IER3 (immediate early response 3)
- GABRP (gamma-aminobutyric acid type A receptor subunit pi)
- IER5 (immediate early response 5)
- THBS1 (thrombospondin 1)
- FN1 (fibronectin 1)
- DUSP6 (dual specificity phosphatase 6)
- EFNB2 (ephrin B2)
- GAL (galanin and GMAP prepropeptide)
